# Phf20 Readers H3K4 H4K16 GSE82115 1

Organism: Homo sapiens
Source: Enrichr library RNAseq Automatic GEO Signatures Human
Set type: genes differentially expressed between conditions of a GEO RNA-seq study

Up-regulated or higher (250):
RP5-1187M17.10, SHISA4, SAA2, GABARAP, JDP2, YOD1, SCN1B, FAM222B, HMGA2, MOSMO, TP53INP1, CSNK1G3, ATP6V1F, SEC22B, TGFBR2, LACC1, CHAC1, CPE, MFAP2, CCDC117, PNPLA8, CLDN12, POU2F2, ZFYVE16, UGCG,
ITGB8, CRTAC1, EFEMP2, RAB5IF, DIO2, NSF, HGSNAT, MED28, FILIP1L, RND3, PDGFRB, DCBLD1, TFPI2, LAMC1, PLEKHA1, PRDM1, OAZ2, SAA2-SAA4, DDR2, DLG4, LRRC61, RIPOR3, VPS36, TGFB2, NARF,
SLC39A10, SOD2, FBXO2, PLXNB3, GJA1, DKK3, ACSL4, C3orf52, KLF3, NEU1, NFATC4, VLDLR, AGT, COL15A1, DAAM1, FKBP1A, UHMK1, SYT11, GRINA, BCL6, COL4A5, HECTD2, MAP3K7CL, MYL9, SHC2,
LOX, FN1, CASTOR1, HERC4, TNFRSF11B, LUM, TGFBR1, UBTD1, CDR2L, SUCO, DAPK3, COL5A1, ETAA1, IL1RAP, ATP1B1, TNFSF10, ABCC5, JAK1, ACTBL2, IL1A, SAA1, COXFA4L3, REN, SV2A, SAMD8,
HOXA5, GPCPD1, KRT17, HIPK3, SNX4, RAB13, IL32, CDKN1B, CBFB, BRSK1, TRIB1, MIGA1, NREP, CRYAB, INHBE, KPNA5, RHOQ, LIMD2, DPY19L3, APH1B, HS3ST3B1, EDIL3, RCAN1, LAMB2, CYP27B1,
BGN, ST8SIA4, ATP6V1B2, SESN2, MARCKSL1, ACHE, P2RY6, FER1L6, KDM6B, IL1B, MICU3, HBP1, SMARCA1, DPH3, CCDC71L, SLC2A12, RNF44, PLD3, WDR26, MAP1LC3B, IGFN1, FAM3C, FMNL3, PTEN, GIPC3,
STX12, SOCS1, EPAS1, PRKCH, GPR84, IL24, SAMD4A, KDR, NOTCH3, SAT1, SLC22A4, DCP2, AMPD3, MICAL1, LMBR1L, PLEKHO1, SUSD1, DDX43P3, ZNF385A, CDC37L1, PDP1, DNAJC12, CACNA2D1, ZBED10P, TAF13,
MAP1LC3A, CYGB, CLTCL1, LRP1, TMED5, SMOX, STC1, ENTPD7, BLCAP, GRAMD2B, TSPYL2, YPEL5, CTSB, APOE, RP11-697N18.3, MTMR9, LAPTM5, KDM5B, CASP7, RDH10, NAP1L5, FCGRT, NACAD, SLC4A4, TMEM132A,
PTGS2, MTF2, PDE4DIP, LURAP1L, SPARC, CTHRC1, C3, LCN2, SELENOM, SPPL2A, GUCY1A2, CACUL1, RRAD, ATXN10, ABCA1, XIRP1, CCNJL, TAX1BP3, MIB2, PRSS35, SHC4, PRAF2, SSPN, ROS1, TMEM119,
CCNG1, CLIP4, CSGALNACT2, WI2-1896O14.1, CCN4, BICC1, CH507-9B2.4, CCDC80, STX6, MAP3K3, ITGA1, AQP3, AACS, RP11-95M15.2, RNF38, GXYLT2, DDAH1, SERPINB9, CEBPD, PLPPR3, TCIM, RBPMS2, P3H1, GPX7, ITGA5

Down-regulated or lower (250):
ELOVL1 NPC2 GIT1 NOA1 PITRM1 RNF26 PACSIN2 CETN2 EMP1 PAGR1 SPRING1 DNAAF5 G6PD STARD7 CYB561A3 TSPAN15 PITPNM1 AHNAK2 KCNC4 TTI1 KIFBP GNAZ RNPEP WNT10B FOXRED2
SVIP RTCA ARHGEF26 SLC25A10 ZDHHC23 RP11-577H5.5 CHDH LIMK1 TUBA4A SLC25A43 TTF2 MYBL2 TCF19 ZDHHC4 LRFN4 PLXNA1 KIAA1671 EPHA2 TSPAN13 CHRFAM7A PEPD NAT10 SMYD5 GSTO2 HMGA1
COPS7A EIF2D MTHFD1L LSS PLEC CASP6 SDC4 ZDHHC9 ALDH1B1 NRM FBXW9 DCPS CS USP22 IRAK4 CYB5R3 EEPD1 ITPRIPL1 E2F1 SH3GL1 NEK6 MID1 SUV39H1 DHODH MCM2
NSMF KRT80 BSCL2 PEX19 DPM2 PRR5 UNG BCAT2 LMNB2 THYN1 E2F8 NBEAL2 MON1A RFT1 XK WNT9A DCLRE1A SDC1 SLC29A2 TTC4 ANKRD27 ATG4D CREB3L3 KRT7 EVA1C
KIAA2013 SLC29A1 ARPP19 ITGA6 PHKA2 MDFIC PGD BTBD2 B4GALT2 TPRG1L INTS15 ACTN4 C11orf68 EPCAM TNFRSF1B CCT8 PTPA USP5 PLCD3 INTS13 LRRC34 SYBU IARS1 KRT19 NABP2
EARS2 MTMR4 SNCA ARL2BP PRRC2A TTLL12 DAG1 CCNA1 GCNT2 ISY1 TAF9B CSRP1 DFFB ZNF787 PIGM PSMF1 PAK4 SHMT1 TOPBP1 WDR76 AK5 NIPAL3 E2F2 MCMBP BOK
DRAP1 SERBP1 TINAGL1 GPC1 WNT7B ACADSB ERAL1 PIGO RAF1 ABR PTGES2 ZNF71 NLRX1 CDKL1 POLA1 RBM23 TBC1D2 NAAA MORC4 ZNF142 KCTD5 SRPRA CTDSPL HADH IMPA2
MNS1 ZDHHC16 RPP25 TSPAN8 S100A4 SLC37A4 JMJD4 ALCAM EPHB2 IMP4 NELFB EZR MATK NHSL3 CSNK1G2 VMA22 COLGALT1 BAZ1B SMAD3 ATP5MF-PTCD1 NFS1 SKA1 PRXL2B TEX2 SHPK
HDGF CARM1 PHF20 MYEOV BRI3BP GLB1L2 GRB2 PLEKHA6 PAFAH1B2 POM121 SLC25A19 LGMN WDR18 MCM5 CHST14 BLVRB COCH LMNA PAQR4 NR1H2 NSUN5 ZNF488 SFN RAC3 RPS6KA4
ABHD11 ALDH3A1 FPGS NUS1 POM121C BARD1 PNPO API5 DHX33 CRTAP ALDH5A1 RPS6KA1 TMEM62 POGK LPCAT1 APIP ERVMER34-1 EHD1 ZNF618 CHPF STRADB TRIP6 UBXN2B CDS1 RNPEPL1

Study: GSE82115
